# ESPNL

Organism: Homo sapiens
Source: Harmonizome dataset CM4AI KOLF21J CRISPRi Gene Perturbation Atlas
Set type: gene perturbation
Association: gene-gene perturbation associations by differential expression of gene A following perturbation of gene B
Measurement: gene expression by RNA-seq

espin like (NCBI Entrez Gene Database, 339768)

Increased expression (233):
CLDN9, TSSK4, ABCC9, STKLD1, TNFRSF13B, HTR6, MAPRE3, SLC6A3, ZNF503, CHRND, GPR52, COL19A1, KLHL34, CCDC13, TLE6, PCDHA2, SLC35D3, FOXD1, OR2A5, LOC390937, FPR2, SYCP2, P2RY8, IGFL3, OR52A5,
PLIN1, GYPE, PNCK, TRIM77, GFI1, TMEM217, TTLL2, FABP12, MUC22, CRYGA, B3GNT8, TAS2R1, CEP295NL, SPINK1, TNFRSF6B, AKR1C2, SOX18, HORMAD1, SLC25A45, OR2AG2, DSG3, CACNA1F, RHCG, TRPC5OS, OR9H1,
MYOCOS, TMEM275, GOLGA6L7, PTH1R, OTOS, MCHR1, SCEL, CXCL13, STMN4, SPRR2F, CCDC198, CFAP119, CIMIP7, ADAMTSL4-AS2, CIMAP1B, LOC124903233, H3C14, SERTM2, GSTT4, CFAP206, SLC49A3, AJM1, SLC2A2, MUSTN1, LMNTD2,
FMR1NB, VCX3A, ALG10B, MTMR11, COXFA4L3, MSX1, TMEM236, NR1I3, AXDND1, HPR, PABPC1L2A, LTK, KLB, TMEM196, GC, DOK7, CMKLR1, TBX10, ABO, F5, HSPA12B, SLC22A8, MAG, IGFBP1, FCN3,
ANKRD62, FIGLA, PRM1, WFDC6, CALHM2, CD177, HKDC1, TNNI3K, FZD1, TBC1D26, ARG1, CDC50B, FITM1, VTCN1, HOPX, KLF4, OR3A3, CH25H, KCNA6, ARHGAP20, EXTL1, BTNL9, AQP7, EBF3, CYP2C18,
CTAGE9, APOF, ANKRD63, TIGD3, G0S2, WFIKKN2, PMP2, SLC40A1, VCAM1, LRRK2, TPTE2, ERVV-1, FGF4, LHX1, LHX6, HPGDS, ADRA2A, GPAT2, NPM2, SLC36A2, PRR29, MPP4, GOLGA8M, SIDT1, AIPL1,
THSD1, HSD11B1, PRG2, FBXL22, ALLC, KLK3, ASTL, FRMPD1, OCM, TGM2, ITGB3, SLC4A1, SCNN1D, TGM6, PRSS38, MSANTD1, KRTAP8-1, ANGPTL6, PSTPIP1, SLCO1C1, NOXA1, COL8A1, CFAP221, AOAH, NCKIPSD,
WDR93, DAPK3, STK17A, MANSC1, NEK2, TLE4, TBCCD1, HMGXB3, ZNF738, EXT2, SHISA9, TNIP1, ENO2, DMGDH, GPR180, FBXO15, NTSR1, SNX31, CIMAP1D, FMO5, PCDHA6, NIPSNAP2, C8orf74, PLN, RAMP3,
LARP4B, TSSK6, ALX4, PXDNL, TBC1D32, ARHGAP23, PDIA4, INPP5B, KCNIP2, SPMAP2L, SBK2, PAN3, ZNF287, ALDH1L1, ST8SIA5, WASL, ZNF419, UMAD1, ZNF302, ALDH18A1, IDH3A, TSG101, LSM7, ARHGEF3, CDT1,
ARHGAP31, KYAT1, THOC3, PDE10A, PRPF38B, NPIPB6, PLXNA1, ELK3

Decreased expression (95):
- IQCJ (IQ motif containing J)
- PLIN4 (perilipin 4)
- DDX47 (DEAD-box helicase 47)
- NPNT (nephronectin)
- GHRHR (growth hormone releasing hormone receptor)
- NAP1L5 (nucleosome assembly protein 1 like 5)
- KMO (kynurenine 3-monooxygenase)
- KYNU (kynureninase)
- SULT2B1 (sulfotransferase family 2B member 1)
- DUSP28 (dual specificity phosphatase 28)
- RSPH6A (radial spoke head 6 homolog A)
- ZNF804A (zinc finger protein 804A)
- SLC23A1 (solute carrier family 23 member 1)
- HYAL3 (hyaluronidase 3)
- SLCO1B1 (solute carrier organic anion transporter family member 1B1)
- SERPINF2 (serpin family F member 2)
- SYNDIG1L (synapse differentiation inducing 1 like)
- HIPK4 (homeodomain interacting protein kinase 4)
- KHNYN (KH and NYN domain containing)
- RSPH1 (radial spoke head component 1)
- PRR22 (proline rich 22)
- SHC4 (SHC adaptor protein 4)
- PROC (protein C, inactivator of coagulation factors Va and VIIIa)
- RAD9B (RAD9 checkpoint clamp component B)
- METTL27 (methyltransferase like 27)
- CEL (carboxyl ester lipase)
- IDI2 (isopentenyl-diphosphate delta isomerase 2)
- CPHXL2 (cytoplasmic polyadenylated homeobox like 2)
- LOXHD1 (lipoxygenase homology PLAT domains 1)
- ERVV-2 (endogenous retrovirus group V member 2, envelope)
- MAP6 (microtubule associated protein 6)
- XK (X-linked Kx blood group antigen, Kell and VPS13A binding protein)
- FNDC11 (fibronectin type III domain containing 11)
- PDE2A (phosphodiesterase 2A)
- FAM222A (family with sequence similarity 222 member A)
- LINC02560 (long independently transcribed non-coding RNA 2560)
- CDC42EP4 (CDC42 effector protein 4)
- NAPA (NSF attachment protein alpha)
- CDC37 (cell division cycle 37, HSP90 cochaperone)
- ZHX2 (zinc fingers and homeoboxes 2)
- JADE3 (jade family PHD finger 3)
- PIWIL4 (piwi like RNA-mediated gene silencing 4)
- OAF (out at first homolog)
- GPR171 (G protein-coupled receptor 171)
- KAT2B (lysine acetyltransferase 2B)
- ZBTB32 (zinc finger and BTB domain containing 32)
- NBEA (neurobeachin)
- PCNX4 (pecanex 4)
- PRDM5 (PR/SET domain 5)
- EPPK1 (epiplakin 1)
- AFG1L (AFG1 like ATPase)
- SYNM (synemin)
- FBXL17 (F-box and leucine rich repeat protein 17)
- SPRED2 (sprouty related EVH1 domain containing 2)
- ETFDH (electron transfer flavoprotein dehydrogenase)
- ANK2 (ankyrin 2)
- THRAP3 (thyroid hormone receptor associated protein 3)
- FBXO48 (F-box protein 48)
- COLEC11 (collectin subfamily member 11)
- KDM1B (lysine demethylase 1B)
- TRIP12 (thyroid hormone receptor interactor 12)
- LYPD6 (LY6/PLAUR domain containing 6)
- PIP4K2A (phosphatidylinositol-5-phosphate 4-kinase type 2 alpha)
- EIF2S1 (eukaryotic translation initiation factor 2 subunit alpha)
- BCAP31 (B cell receptor associated protein 31)
- TPO (thyroid peroxidase)
- SIK1 (salt inducible kinase 1)
- C20orf203 (chromosome 20 open reading frame 203)
- PRAF2 (PRA1 domain family member 2)
- C11orf52 (chromosome 11 open reading frame 52)
- ZNF554 (zinc finger protein 554)
- PTGR2 (prostaglandin reductase 2)
- ECRG4 (ECRG4 augurin precursor)
- METTL5 (methyltransferase 5, N6-adenosine)
- HSPE1 (heat shock protein family E (Hsp10) member 1)
- CTCFL (CCCTC-binding factor like)
- SORCS2 (sortilin related VPS10 domain containing receptor 2)
- KCNC1 (potassium voltage-gated channel subfamily C member 1)
- NLN (neurolysin)
- DNAJA2 (DnaJ heat shock protein family (Hsp40) member A2)
- SWI5 (SWI5 homologous recombination repair protein)
- METTL13 (methyltransferase 13, eEF1A N-terminus and K55)
- SLC13A3 (solute carrier family 13 member 3)
- HSPA8 (heat shock protein family A (Hsp70) member 8)
- SLC45A4 (solute carrier family 45 member 4)
- CHORDC1 (cysteine and histidine rich domain containing 1)
- PALS2 (protein associated with LIN7 2, MAGUK p55 family member)
- SYN3 (synapsin III)
- PLCH1 (phospholipase C eta 1)
- NME7 (NME/NM23 family member 7)
- ATP6V0E1 (ATPase H+ transporting V0 subunit e1)
- SLX4 (SLX4 structure-specific endonuclease subunit)
- XKR5 (XK related 5)
- CDC42EP1 (CDC42 effector protein 1)
- RMP64 (ribonuclease MRP subunit p64)
